# CRCGN016_MCF10A.TP53.M_24H:H10

Organism: Homo sapiens
Source: Harmonizome dataset Carcinogenome Chemical Perturbation Carcinogenicity Signatures
Set type: small molecule perturbation
Association: gene-small molecule perturbation associations by differential expression of gene following small molecule perturbation
Measurement: gene expression by L1000 assay

diallyl phthalate 99.45 um perturbation at 24 h in MCF10A.TP53.M (Carcinogenome)

Increased expression (1000):
SPAG4 ABHD6 HYOU1 SLC1A4 RBM6 SLC37A4 ZNF586 HBB MAPKAPK5 CEMIP2 SNAP25 CNPY3 ABHD4 LAGE3 PDK4 AGR2 E2F2 CRYBB3 ADAM10 PEX11A CNRIP1 CISD1 CCDC92 WIF1 SMG6
PITX2 CDHR5 C2CD2 ADGRB1 TLR4 KCTD5 APOBEC3F NR3C1 CXCL2 STMN2 PFKFB4 AGL ADGRE5 IQSEC3 GPER1 AMDHD2 ATXN7L1 KIF5C STK10 TRAIP OLFM1 BTNL3 GRB10 NEUROG1 CLCN2
TIAM1 WDR25 JAKMIP2 CLDN15 DYRK3 HOXC4 SGCB TICAM1 HOXC10 ADRB3 RSPH10B2 KCNH4 CA9 A4GALT KCNQ4 ASTN2 IHH PHACTR4 EVC MAST2 ADRA1D GPT HOXC13 APOM HBA1
PKLR HROB TBX2 PDZK1 GIPC2 MSRA POU3F1 B3GNT4 TEC HSD17B11 CRADD CDK19 AIFM1 CACNA1A WDR4 IL16 TKTL1 SLC7A9 TMEM140 SPTBN4 CXCR4 ABHD14A AVPR1B SYN1 LCN1
WDR91 RPL10L CENPO GUCA1B KDM4D RARA CADM1 GUCY2C PELI2 LOC105379278 TSPO2 KANK3 STAT3 DENND1C VCX3A SCGN POLL HLA-DRA AMHR2 SSX5 HEYL HOOK1 CASP5 SNX11 TFF1
DNMT3L GFRA1 STC1 AIRE POU3F4 INPP4B CALCA HECTD4 SP8 TRPM8 CYP2W1 PARP16 ABCC2 CLK3 PIERCE1 CRAT HAAO RAB3A CHRNE CCDC70 SLC6A13 LHX5 CUBN POMT2 APH1B
DDC GRM2 USH1C WNT5B CASP10 RNF31 ADA2 SNED1 ATRIP SLC25A14 TEX11 CATSPERZ SORBS1 MAP2K5 PRH1 ZNF35 GLCE LIN7A SOX17 PROP1 OSBP2 KHK CCKAR BCL2L10 LFNG
SSBP3 SLC17A3 ABCC8 SSH1 DKK2 EBF2 DKK4 ZSCAN2 HDAC11 RASSF9 ARHGEF3 KLF2 GALR2 SCN1B CCL1 TNK1 SLC22A5 NKX2-8 MPHOSPH9 FOXD2 DRD4 AURKC TENM3 SRR SLC6A11
CRTC1 ADRA2C RIN3 RAB5B EPHB2 BFSP1 CLN6 HNF1B NAALADL1 IFITM1 LIME1 MKLN1 PDE11A APOA1 ZNF217 KCTD11 MAP3K10 PTGIR HAND2 GRM4 PDE6G GBA3 SPACA9 GSTM3 FAT4
GPBP1L1 PTBP2 PPP1R10 MDC1 FAM246A ST8SIA2 ALPP PADI1 HAVCR1 BTNL8 NR5A2 DNMBP TLE3 ATP1A3 GLRA2 CALCB SETD1B ACBD4 DTX2 TSSK1B FNDC3A TNFRSF25 NMUR1 NDOR1 FBXO17
SFRP5 KRT31 ABCB1 UPB1 ARSJ MYOZ3 REPS2 DUS2 PRDM16 CDK2AP2 CACNG2 B3GAT3 MYH13 DLX4 DEF6 ZNF528 H1-1 APPL2 CHRM4 GSTM5 L1CAM HCN2 DNASE1L3 GPR25 PM20D1
KIF18A PRDM8 TNRC6B TPSD1 TET3 IRF5 BBS7 CORO1C ONECUT2 SRC TMEM242 KIF17 PARPBP CASR CELSR3 SLC13A4 PCF11 OLFML3 PGC PRB4 DMBT1 TRMT9B EHHADH CROCC CHRNB1
CEND1 LY6G5C PPCDC NEFM NCOR2 UGT2B17 ZSCAN26 ODF2 CLDN5 GIMAP5 YJU2B PCDHGA3 DAO FOXH1 ABTB2 NECTIN4 NBR1 ANTXR1 SLC16A4 PNOC BEST1 RAB40C DKKL1 ABCA5 LILRB1
RFX1 SHOC2 ADGRG3 ALX1 SLAMF1 PPP1R17 SPATA31A3 FUT5 SLC22A11 F2RL1 CST2 SCML2 CYP2J2 PDE7B DAAM2 TMUB2 FNBP4 KRI1 RNF25 QDPR PAX7 AQP6 CTNNA3 TUBA8 ADAM11
LY9 SCT GRK1 NPIPB6 CSF3 SLC9A3 ASPA GJA3 DNAL4 PLXNA3 REC8 TCTN2 SAP30 NR0B1 DNAAF8 PYGM EP400 CPLANE2 MRLN GAL3ST1 TYR C4A SAMD14 TCP11L1 RNF123
FGF17 PRPH2 SLC17A4 WDTC1 USP5 FRYL THAP3 FAM110D ZNF134 MAN2B2 MAP2K6 COLQ FRZB KCNE4 ARMH3 DLEC1 H2BC6 AKR1C3 CALML4 SATB1 DLL3 SHH F7 XYLT2 OVOL3
FAM234B CYTH1 MAPK4 RHBDF2 P2RX4 IL3RA VPS52 SSX3 LOC107987462 ANXA13 RSPH14 ACSM2A THTPA SYNGR4 FHL5 HHLA2 DNAH3 ALX4 CBX7 KRT3 RPH3AL WNT6 FAM193A GEMIN7 SOAT2
FRAS1 GNG13 KRT33A SLC17A1 MARCHF8 MSH5 NCSTN TMEM115 SSX2 LIM2 GPR4 FGF8 SLC18A3 SKA1 ZNF443 MTNR1B TULP4 SLC25A10 ANGPTL7 EP300 TGFBR3 KCNC1 GPATCH8 HOXC8 SPAG5
ZNF552 NRIP2 UCP3 PHOX2A RFX2 ODF1 CBARP NUDT6 NLRP1 ADIRF SV2B GJD2 DCAF15 WASF1 SYT1 FANCC CYP2R1 A1CF CES3 ZNF324B NRXN2 LRIG3 PCK2 PRKAB1 FZD7
RPUSD2 RGS7 HLCS MATN4 MAB21L2 PADI3 GEMIN8 TMEM223 FZD8 MVK TFAP2B TTLL7 GRM1 SPC25 PORCN CYP26B1 GRIN2D NTM MERTK PSPN SSTR1 TCTN3 CA12 REXO5 TM4SF5
RAB30 DOK4 MNS1 ERAP2 MAPT TUBA3E SLCO5A1 MRNIP TTC39A WDR62 FAM110A FGF6 NDUFV2 HS6ST1 TNFRSF1B GUCA2A VPS11 TUT1 SPG11 ACE2 CETP MAP3K19 FER HOXA6 SPTLC3
DUX4 TMEM59L AGPAT1 APOLD1 BRAF POM121L2 IL36A UGT2A3 PCSK1 RNF43 TPH1 SLC66A3 PTPN9 CCR7 ZNF222 SLC28A1 GLI1 TMEM38B EPB42 ZNF197 ALKBH4 ANGPT2 WNT16 LGALS4 RUNDC3B
PKD1 ACADS MUC4 SLC35G2 DCHS2 PPP6R1 TNFRSF4 IREB2 IFIT1 PSTPIP1 PRRX2 AFTPH RAB28 DYNC1I1 EVX1 HIVEP3 HLA-DRB1 PHKG1 GNL1 HPR IL15 RUNX3 PLVAP VIL1 SESN1
SLC16A2 XPNPEP2 TRPM3 ITGA4 TTC12 ZNF76 PXDNL ZMAT4 APOC3 DRD2 SCML1 SMAD9 CASP1 RPL3L LOC107987479 DCAF1 CALCOCO2 FGD1 GSTT4 GJB1 POMT1 SIGLEC9 ASTE1 RAD54B GSTT2B
NRG2 TECR MIIP PDCD1LG2 ZNF79 BICRA SIGLEC5 GCGR MEIS1 TREH B4GALT5 RAMP1 TK2 RAX MYH15 GPM6A ITGAX CYP3A5 GNAI2 GET3 PCSK7 TM4SF20 HDGFL3 IRGC CPNE7
ADPRH HOXB8 ARSL ALLC PPP2R2D DHRS2 PRKCQ ALPG PRRG3 GHRH EEF1AKMT4-ECE2 PAPPA GAST HTR1B CNGA3 NLGN1 KCNK12 PLA2G6 SYCP1 ZNF592 CADM3 CD74 DOK1 R3HDM2 AMBN
TTC21B RECQL4 SLAMF7 LRRC17 AHCYL1 BDKRB2 ZNF688 SNAP91 THRA NEURL1 TMPRSS6 TEAD1 CCNO RAMP2 PRAMEF26 MXRA8 EBI3 PTGER1 PDIA4 ACTL7A VRTN TOP3B REG3A FOLR3 POU3F3
SEMA3A TRAF1 SLC6A3 EVL MLLT1 RSPH6A PARP11 UGT1A8 FXYD2 KPTN PRM2 ABCG2 XRCC3 CCL14 PLCB1 CCL27 GUCY2D C1QTNF1 GBX2 CXCL3 SOD3 GDAP1L1 SPA17 CER1 PTCH2
PCK1 SIPA1L1 SLC6A9 PAMR1 PLCL2 MACIR CAPN10 MAD1L1 RNF5 BDKRB1 SMARCA1 PDE8A MAP3K3 HOXD10 SMIM40 MAB21L4 SIK2 ACTL6B SLC26A1 FABP6 REG1B GDF5 NYNRIN MMP24 CYBA
DPP8 GPN2 KDM5A VPS33A CES2 EHMT1 RDH5 SLC22A4 NHERF1 PFKFB1 POU6F1 CRYGC NAAA DBNDD1 RREB1 NEMP1 PRDM5 PGR GMEB2 MAP3K14 GPR68 HKDC1 SLC5A2 APBB2 CAMK2B
DZIP1 NRF1 ACKR1 TNFAIP6 NEUROG3 AP3B2 UCHL1 BFSP2 ZNF821 RUNDC3A NT5DC3 NGB CBL PDE2A GRIK4 SMCP WDHD1 ZMAT5 RGS14 SYT2 GAD1 NKX3-2 RPAIN GSTA3 MINAR1
SPMAP2 PAX6 PLEKHH3 FAM117A HYAL4 ALDOB GFRA3 GRIN2C KLHL36 PRR3 EDN2 CXCL12 ADAM30 BCORL1 TLX2 DENND5A KEL CRMP1 ZNF710 TIMP4 SETD3 TENM1 MAN1A1 TRIM15 NKIRAS2
ORAI3 CDHR2 COQ8B FOXC2 SRGN PDCD1 SHANK1 SAP130 RBMS3 FBXW4 CCDC87 TESK2 ZNF747 MAGEA11 EIF2AK1 E4F1 SSTR5 PRR5L ACTL7B RXFP3 CDH20 BARX2 STK11 ASIC3 BAG6
ZNRF4 PRKACG PCDHB1 MYO9A HINFP ACSM5 DRC11 STBD1 FBXO22 ATF6B CYP4F12 MTTP ZNF671 ELOVL2 RFC5 AKAP3 MFAP4 IDUA GJA8 NRDC MELTF NECTIN1 TLR6 CWF19L1 IL22RA1
PPP4R4 PHKA2 CDK5RAP2 TCF12 SKAP2 CCDC15 PSPH RBMY1J DOK3 PLEKHA4 IFIT3 NTRK1 DCC CEP131 MMP19 SCMH1 LIPC RAD54L PPP1R13B GPD2 ZXDC MRPL30 OR10C1 PDHA2 MOK
PLEKHG5 HIPK2 ELP4 NCR1 LARP1 COXFA4L2 FBXL5 HTR1F TAC1 SSTR2 SPATA7 ZBTB7B SERPINA6 CPAP RPS26 NTN3 CEACAM4 GPR39 PARP3 PEX6 CTDSP2 LGALS14 PRX VPS35 HSD17B8
PPIL2 SLC12A7 DOCK5 GNG3 RGS11 SH3BP1 KCNN1 TBCEL CACNA1F CEP112 S100A3 SLC5A12 CHRNA4 ARHGAP11A RBM19 GPR45 ABCB9 KSR1 CATSPERG NEFL NEUROD4 APOBEC3C LRRTM2 MMP17 PPFIA4
NFRKB OBSCN PRSS12 CAMK1G EPHA1 CSNK1G1 LRRC19 FGF20 IKZF4 LILRA6 FABP1 FAT2 TBC1D17 RERE ST6GAL1 ARIH2 NFX1 ZNF816 ULBP1 CCL2 ZNF510 HYI GRTP1 MYO1A ZNF142
TMEM176A ASGR1 ANKRD37 JAM2 LHX1 ST8SIA4 ZNF175 CHRND LILRA1 FBXO24 DIRAS2 CRLF1 PALS2 SLC14A2 DDX51 PENK ELF4 CST8 ABCG4 HNF1A CC2D1A PHAF1 ZMYM3 S100A5 MYOT
ALG9 BCCIP CCL16 PRRC2A STEAP1B ZFYVE21 GIT2 CEP97 RIDA RARB CEP250 PAX1 NDUFAF3 APBB1 DDX54 MTA2 PTCH1 TSSK2 ARMCX2 OR1G1 RIC8B CALHM2 TPO DNAAF1 NUDT2

Decreased expression (415):
ADI1, HSPA8, SLC35F2, PUF60, FASTKD5, PCNA, ACOT9, ISOC1, GTPBP8, COG2, PMM2, BAG3, GOLT1B, CNDP2, TUBA4A, S100A8, KRT14, SGK1, LDHB, CHIC2, DNM1L, UFM1, MMADHC, ITGAE, SLC25A46,
GADD45B, MRPS16, TKT, POLR2I, ENOPH1, HSPH1, CAB39, PSMD7, TRAPPC3, MBOAT2, TES, NPDC1, MSMO1, ESF1, CIAPIN1, CANT1, CCNB1, DNAJA3, DNAJA1, ACSL3, YARS2, NXT1, YME1L1, TXNDC9, JMJD6,
OSBPL1A, VDAC1, UBE3C, PARP2, OAT, HMG20B, ESRP2, PTK2, PACSIN2, CLTB, DDX1, LRRC47, POLR3E, SNRPB2, S100P, MPHOSPH6, RGPD2, UQCR10, PRKRA, LYPLA1, UCHL3, CLPX, HAT1, DENND1B, NOP10,
ZC3H15, ATP5MC3, LYPD3, DDRGK1, VAT1, PSMB2, GTF3C3, RTL10, GNAS, DYNLT3, KRT16, RTCB, DDX47, NSDHL, KYAT3, CDC45, GINS1, MOB4, SMCO4, MAIP1, QSOX1, SERP1, PLS3, PUM3, CFAP20,
EPB41L4B, GYG1, EIF2S3, MCM6, CTSH, SERPINH1, ARAP2, POMK, HSP90AA1, PPL, ANXA3, SSR3, SLC7A5, HINT1, UBA2, HLA-DMB, GPR87, ASAP2, ADSS2, LYRM2, CCT4, DNAJC9, STAM, ERCC3, APMAP,
RARS1, ATP6V1H, GPKOW, CMPK1, CD59, CYB5R2, TGFBRAP1, NDUFS2, TIPRL, HSP90AB1, KRT6B, ATP6V1D, DCP2, HSPA1B, PPA1, KRT6A, TNPO1, SCYL3, TSLIG3A, NCALD, ERGIC2, FKBP1C, AMOTL2, GSAP, TMEM186,
POLE3, SLC12A2, UBE2V2, WWC1, CHORDC1, ELF5, SEC13, TTC13, FHIT, STIP1, ILF2, TOMM20, ADH5, PSMA5, NDEL1, ISG20L2, CD9, PHLDA2, ENC1, RPL38, GGCT, ADAM9, PABPC1, ZNHIT6, AHSA1,
FOXO1, IDH3B, KIF5B, ANXA5, ACTR3B, GABRP, NMU, NUP58, FNTA, ZNF133, PLPP2, NCOA4, NEK7, YBX3, DCTN6, TSPYL4, NUDC, CTNND1, DEF8, MED21, DYNC1I2, MRPL15, DBF4, DSTN, DBN1,
BMAL2, SCHIP1, PDCL3, ZNF146, NXN, SLC35A1, DIPK1A, GRAMD2B, TMA7, TIMM10, TIMCC, IDI1, PPID, TOR1AIP2, MAPK6, SPRR1B, POMP, SEC23B, LOC128966570, TMEM265, SNX3, DSC3, FEN1, MTCH1, TNNT2,
VPS4B, XPNPEP1, REXO2, RTL8C, TMEM184B, RAB5IF, MTX2, PRDX5, H2AZ1, COPS7B, NCF4, NANS, ZNF514, HPGD, COL9A2, ZBED2, SETD6, RBM34, PSMB8, MARCHF5, PTPN3, PON2, UTP18, NME7, CLTA,
ATIC, PLCXD1, TBCB, S100A7, FSTL1, POLR3K, ATP2C2, TAX1BP3, MSL3, RANBP6, NLRP4, DDIT4, ATP6V1E1, PYGB, SLC5A6, LITAF, MITF, KRT7, MYH10, ERI2, STYXL1, YWHAQ, ALOX5AP, SLC16A7, PSMD8,
FFAR1, TFAM, CDC34, PFN2, DNAJC7, CDK8, CXCL13, INTS13, GTPBP4, NPM1, TFB2M, STARD7, COPS4, PHF10, PSD3, KCTD7, ITGB1BP1, QTMAN, NDUFS7, SSB, CLEC7A, RIN2, SLC25A32, SOBP, EIPR1,
RHBDF1, GPX4, NOL4, TBC1D8, TERF2, RNASEH1, SLC6A14, PSMA3, NARS1, MTMR12, HOMER1, LSM14A, RBMS1, SFXN3, COX7A2L, ATP5PB, UNC50, ATF5, PTTG1, SH3GLB2, PCGF1, RRM2, NOSIP, GGPS1, S100A14,
HSBP1, PDCD10, CCNC, ZZZ3, CCDC91, B3GNT3, KPNA3, PPP1R9A, CACNB3, SPRING1, NUDT15, KARS1, NARS2, DVL1, DNAJA2, GNPAT, EXOSC8, DTX4, RFTN1, CLNS1A, MPHOSPH10, ZWINT, CDV3, CCT8, IST1,
UBE2D3, LYPLA1-TCEA1, RFK, ASDURF, GLRX2, LIG4, LYRM4, ZDHHC7, WTAP, SPNS1, SDC4, EIF5, JUP, PLK2, SLC2A10, TWF2, PLEKHB1, PELO, ATP5F1C, UPF3B, SGTA, SRSF5, FXYD3, SPRY2, RTRAF,
DDX46, UBL3, THUMPD1, DSCC1, AMIGO2, SLC31A1, UQCRFS1, RFC3, LOC127933115, CMC2, MYLIP, MTR, SLBP, PSMD14, PSMD6, RBM42, ADNP2, BFAR, TSPAN15, KCNN2, STK38L, CD55, KPNB1, ARHGAP8, SDCBP,
NECAP2, BRCC3, GMCL1, LRRC8B, PDXK, ATMIN, MRPS14, TOM1L1, CENPB, NDUFAB1, HIRA, MACROH2A1, NCKAP1, ECM1, HNRNPH1
